Gene list: GSE169356 0 V 5 IVERMECTIN HUMAN
Species: Homo sapiens
Database: Enrichr library RummaGEO DrugPerturbations 2025
Study: GSE169356
Set type: genes differentially expressed after treatment with a drug or compound
Resource: https://rummageo.com/

Up-regulated or higher (1209):
RIBC1, PYROXD2, HOMER2, MOV10, SYNRG, NSG2, ABHD6, CYP2R1, TNFSF13, MAPRE3, FRY, TMC4, SNX24, DRAM1, OTUD1, RNASET2, UBL4A, ACSL1, MOCOS, R3HDM2, SUPT7L, MBOAT2, RHOQ, DLGAP4, NCOA1,
GSTT2B, ITGA6, SLC9A7, ABCA4, PDIA2, LRIF1, PPARG, GPR176, MUC20, S100A14, RASA3, CYSTM1, BCAP29, HEMK1, TRAK2, OSGIN1, ZNF365, CLK3, TPM1, GLYATL2, ATP2C2, REEP5, ZNF300, THNSL2, UTRN,
H2AC11, EPB41L5, LGALS3BP, WNK2, TLCD2, ZFHX4, IFI6, TMEM71, CTBS, OGT, SLC45A1, APBB2, TMEM267, LRRC8D, HOGA1, NFIL3, RELN, TGM6, FAM107B, GNL3, ZNF419, RAB25, ZNF780B, FAM174B, NAPG,
NCOR2, ALDH2, B4GALT7, DMXL1, VMP1, BLVRB, C1D, COQ10A, GAGE1, SEC63, ABHD8, GADD45A, PLA2G5, CES1, IFIT1, DMXL2, IRF1, GOLGA8B, SREK1, TMPRSS13, IRF7, SLC25A36, PCCA, SLC25A33, CHAMP1,
TRIM16, BMERB1, AKR1B1, ZG16B, TTC39C, PCBP3, SNRPN, EDEM2, SCAF1, PXDN, OR13J1, CTC1, ZMYND8, TBCK, GOLGA3, GRK1, SLC22A23, JAKMIP3, CMKLR2, CEMIP2, PRRG2, WDR19, ARHGAP32, ZNF25, TOX3,
KLHL35, DUSP14, FBLN2, PISD, GPT2, MUC6, DDIT4, SIAE, RNF10, DGKE, EPCAM, PEX11G, RAB24, GSDME, PTGFR, OCLN, UGGT2, CCDC57, ZNF517, GRIK5, ZBTB25, ZNF19, NLGN4X, PLEKHH2, PROB1,
GDAP2, RBM5, VEZT, HDAC6, TSEN2, GSC, ADRB2, SLC22A3, TSPAN12, MAGIX, ACAA1, PRAMEF26, NBPF11, RETSAT, PCNX2, HPS4, KLHL24, GARS1, PARP12, TMIE, OOEP, VASN, DET1, SFT2D1, GSTA1,
GDF9, SOX12, CEL, SYCE3, SCD5, YPEL5, KLC1, ARG2, PCMTD1, PLD3, KCNMA1, CREBRF, FGF21, ISCU, PROSER2, RBPJL, PMEL, LYNX1, EIF4EBP3, IRX4, HERC5, NLRP2, JAK2, ZNF32, SLC25A16,
ENTPD3, GTF2E2, TMEM67, DMAP1, ALDH1A3, PDCD4, CYB5D2, ATP11B, BEST1, MICU3, NUP93, SLC24A3, ZNF197, EEIG1, HINT2, PECR, CASP4, SLC4A11, ELFN2, ANKRD29, PFDN1, TFAP2C, KNG1, JUN, ADAM10,
PNMA6A, LIMK1, CCNT2, ANK3, FTH1, PGPEP1, COL6A1, UBXN4, ABTB1, COX7A2L, PABPC1L, PLAAT4, ZNF785, LARP6, HPR, P3H1, H2BC12, RABGGTB, CCPG1, BTN3A3, ASS1, C15orf61, ROGDI, C3orf18, ZNF546,
ZNF644, PCSK6, FAAH2, PLEKHD1, FBXO44, ASTN1, NUDT14, DCAF8, PHKA2, PICK1, FAM171A1, APOD, MGST1, WDR41, COMMD7, SVIL, USP4, SLC22A31, APOL1, SDC4, FAM219B, KIZ, NEDD4L, CDK5RAP1, ADGRG1,
P4HA2, TRIM45, COG1, SLFN5, SH3BGRL, FTHL17, EHF, LRRC23, EPHX1, HDDC2, SLC36A4, DDIT3, NOTCH2, ACKR3, ATF5, RPS6KA2, TMEM125, ARHGEF10L, TBX1, JCAD, HSPG2, NFE2L1, CYSRT1, ZBTB43, ISG20,
CREG1, GPCPD1, ABHD3, FTCDNL1, NOTCH2NLB, MGLL, ATP1B3, FLVCR2, SESN2, EIF4EBP1, SNX21, PTS, TBC1D10C, RNF213, PROC, PLEKHG1, ATP10A, UNC13D, SRP19, NQO1, DHRS7, LRIG2, XRRA1, TTC39B, TACC2,
FAM120AOS, LDHD, AMZ2, FHIP1B, OPTN, KCNG1, FIBIN, EIF4G3, LLGL1, TIMM17B, CAPRIN2, RPAIN, TTC7B, ZC2HC1C, ERN1, EPS15, WASHC2C, FAM43A, ZNF333, TRPV6, LYRM9, NAGLU, STEAP2, DGLUCY, C5orf63,
AMACR, ARL6IP5, TUBB4A, LTF, CAPN5, TC2N, MAFB, PCID2, TXNIP, FGFR2, MAN1B1, NPIPB2, TMEM254, TMEM8B, ZNF883, FLRT1, ABCC1, GTF2IRD2B, TNFAIP8, MTHFR, SOD3, SLC22A17, WFS1, DNAJC1, MID1IP1,
SERINC5, ARL17B, ASIC5, SLC2A11, DNAH10, ULBP1, RDH11, SMOX, TUBG2, ZSWIM7, FKBP11, IDH1, TVP23C-CDRT4, HSPA12A, SLC38A1, MARK3, STXBP5L, SGK3, CFAP70, GPRC5C, HGD, ABAT, DCAF5, HECTD4, ATOSA,
PCK2, LPAR3, CSGALNACT2, HEXA, SLC3A2, SPATA7, SERINC2, MMP15, ST3GAL2, PELI2, AMMECR1L, ASCC2, ENTPD5, FAM13A, WWC3, TNK2, ZNF449, SAR1B, DLGAP3, LGALS8, EPHA6, FCGR1A, PIGG, ARHGEF2, CBFA2T2,
PPM1M, VEGFA, CAMK1D, AFAP1, RAB39B, JMJD7-PLA2G4B, OSBPL5, BHLHE40, STAT2, RAB3IL1, C1orf21, SLC38A6, C2orf76, TLN2, MON2, GTF2IRD1, APOL6, ARAP1, DUOX1, RRBP1, ERRFI1, MT1G, PNPLA4, DOK7, SPATA18,
STAM2, ZNF433, APH1B, H2BC15, ZNF319, MBD3L2, DNAJC10, FYN, FBXL5, TBC1D7, SLC43A2, CCDC66, CLSTN3, MOCS1, TOLLIP, CXXC5, RNF152, PARP3, STC2, CHD3, KLKB1, GNAL, SNX16, C18orf32, ELOVL7,
DUSP5, RNF103, PNLIPRP3, FAM234A, RTN4, CASP10, ZNF441, ZNF222, ANKH, SEC61A1, TMEM140, C9orf43, MT1F, ZNRF2, MAP1LC3B, MAGEC2, DEPP1, MAGEC1, IQGAP2, USP9Y, NDFIP1, ERP44, GGPS1, PIR, H2AC6,
TJP1, RHOV, TNFRSF10B, NEFL, MDM2, PTPRM, GTF2H2, CUEDC1, NECAB3, DDX42, ICA1, SLC29A4, PLPP5, SLC22A15, CHAC1, MORN4, TBX19, NDRG2, KRT10, RBCK1, SLC45A3, SH3GLB2, ADAMTS13, EFCAB7, DOP1B,
MAGED4B, CAPN3, ARPIN-AP3S2, TPRA1, ABCC8, PCDHB5, IFT70A, PLCB4, ARHGAP28, CLSTN1, MAN2C1, USP40, ARMH1, AUH, EPPK1, SDSL, ZFAND1, TAB3, RPGR, RNF114, ZFAND3, EID1, OPHN1, HARS1, ABCA5,
RORC, DHRSX, ZNF532, GAGE12G, RASSF4, AARS1, EOLA2, SLC9A2, SPTBN2, SLC49A4, NEBL, SLC8B1, PHGDH, PRDX5, CAPN2, CCDC69, UBE2L6, ATP1B1, IDE, ABCC4, RECQL5, NLRC5, APMAP, LMBR1L, EIF1,
SEC22B, RAPH1, ATF3, AK6, CYB5A, SLC25A27, WASHC3, TBC1D30, CCDC149, KNDC1, SLC38A7, DDC, ASNS, OSBPL9, IGIP, SLC7A2, H2BC21, HLA-C, MRPS6, MSH3, USP3, PRNP, CACNA1H, TMEM59L, DYRK1B,
LARS1, ZNF606, EPHA1, IL10RA, NGEF, UPK3A, MCF2L2, PMS1, FAM174A, TUBA4A, RPS27L, ZNF598, WDFY4, SERPINA3, HLA-A, POPDC1, MINK1, SLC6A11, ZNF703, RBM24, H1-2, SPPL2A, KIAA1217, ZNF208, KAZN,
LMX1B, PIERCE2, TLK1, WARS1, HSD17B1, H2AC19, ARHGEF26, SELENOS, CDON, EPB41, ESRP1, SLC37A1, NDUFC2, RABEP2, MXRA8, SERPINA1, CPEB4, PPP1R14C, EOLA1, PHYH, TSPAN31, IRX2, CLCN3, KDM6A, TP53TG3F,
ZNF605, STYXL1, ALPK1, ZNF454, SRR, ZFAND2A, ARHGAP26, NUPR1, ANO10, TLE1, COL6A2, DDR2, SHTN1, ARSG, FLNA, GRB10, SNTA1, OSCP1, TDRP, VWA5A, H2BC4, RPS6KL1, ZNF213, FAM177A1, SURF1,
LRIG1, ZNF841, SLC4A3, SERP1, PHAF1, DNAAF9, GK5, ERO1B, TMEM234, POLK, SNX25, HOPX, MAST4, FADS2, VMAC, ARRDC3, UAP1, EMC7, WSB2, ZNF229, ARFGAP3, WDR11, NADK2, PRSS27, TP53INP1,
GRK2, KLHL29, NAA20, FAM89A, ZSCAN12, BAMBI, GPNMB, MSX1, NUDT12, CNPY2, THRSP, PYGB, LAMA4, SIPA1L2, TMEM44, MAGED2, TPD52L1, AKNA, GNMT, EFNA5, SETD5, TMPRSS2, TCF25, WASHC4, MANBA,
STK17B, PRKACB, FAM114A1, ABI3, SEL1L3, MNMIP1, IFI44, KREMEN1, TMEM42, TMC6, ST20-MTHFS, PPCS, GSTM3, RHOD, CC2D1B, ASAP3, KIAA1191, CTIF, KIF27, IFT46, DQX1, ADRB1, ZMIZ1, MTCL1, PDIA5,
PLAAT3, B4GALT6, ATP2B4, ZNF671, ROBO3, MARK1, LGMN, CIMAP1B, ZBTB21, WSB1, SULT1A1, ZNF610, TBKBP1, METTL22, LIN7C, GALNT14, DENND3, SLC16A1, CHD6, CECR2, CCDC9B, YY1AP1, ATP7A, MARS1, SLC16A13,
TRIB3, TTC6, UGT2B17, STK33, TNS4, SACK1G, CFAP184, RALYL, STRADB, AKTIP, SLC6A9, SFT2D3, NUCB2, SMIM7, P4HB, IFT27, BBOF1, TMEM53, PDE2A, RETREG1, ADARB1, NEK9, RNF19A, ADGRG6, MSX2,
DTNB, IFIT2, WDR5B, CPPED1, PHLDA3, SPON2, SEC61A2, XYLT2, SAMD12, H6PD, MESP1, MPZL3, ZSCAN18, NRF1, BBIP1, BTBD8, SLC26A1, CC2D2A, DGKD, KANSL3, GOLGA8A, PATJ, NINJ1, TPT1, F7,
SH3PXD2A, LY6E, MSN, SDR39U1, DNAJC18, OMA1, ZNF212, OCIAD2, GCLM, ACP6, COMMD1, PPFIA2, C4B, NIBAN1, COPG1, ATP11A, ZBED11, ANKRD26, BSCL2, LITAF, NHSL3, WDR91, ZBTB18, TTLL1, EPB41L4B,
TIGD6, CLDN8, TMEM126A, GTF2H2C_2, RORA, PEG3, PHYKPL, SEC31A, KATNIP, VIPR1, GREB1, WNT4, COBLL1, SPSB1, KRT24, SH3TC1, TGIF1, HMOX1, CYP4B1, EIF2D, ARHGAP12, HPN, DCLK2, NPIPB7, TMEM94,
POLL, TMEM179B, TSPAN33, ITM2B, PTPDC1, GAGE12F, RXRA, HSD11B2, RAB2B, ACOXL, GALNT3, SAMD5, SHBG, NACA, SIAH1, QDPR, EGFL7, PRICKLE4, UPP1, RTN3, MCTP2, SLC35F5, NXPE3, ZNF554, DMGDH,
SGTB, TCTN2, H3C7, LIX1L, IFT80, CYP4F11, HTR2C, LZTS3, STK32A, L3HYPDH, RAB3GAP1, TOGARAM1, XKR9, EMD, XPOT, OLA1, DNAAF8, PRAME, CCDC93, PCDHB16, GYG2, TMEM52, SQSTM1, TNFRSF19, BKGD,
IKBKG, KLF15, GLT8D1, CCDC169-SOHLH2, EIF4A2, ZNF248, CFAP68, FBXO42, CDCA7L, TIMM23B, SEC31B, SMOC2, ABHD4, ZNF112, C1RL, PTPN4, TFF3, HERC3, AIG1, TGM1, NT5C2, CNNM4, LIMCH1, ZNF629, SKIC3,
CCDC50, RNF11, SLC33A1, ZNF528, FYRD1, TSPY4, BEX2, MERTK, NABP1, PSMD10, ARFRP1, NSUN6, NR1D2, SLC43A1, PRKD1, ZNF467, NECTIN4, POTEG, SEPTIN5, GOLGA8N, CHST1, ACP2, FRMPD1, CALCOCO2, PPP1R3B,
CSNK1D, SLC30A4, EN2, STX16, TPMT, ACAD11, TFE3, MCF2L, IRF5, CBX4, LRRFIP2, HDAC11, NPIPA8, TPST2, ANKDD1A, CLDN12, NFIA, MAGEA10, APOL2, DBI, GDF15, CSMD1, ZMYND12, GANC, MXD4,
SLC22A5, ACOT11, GPRIN2, ENTPD6, RSPH1, CD1D, EFCC1, SLC7A8, SFTPA2, ENTREP1, HNRNPA3, EMC3, SECTM1, SEPTIN6, METTL5, RTCA, ZNF385C, DAPK2, ARHGAP44, CFAP69, MMAB, PACSIN2, PPFIBP2, FLYWCH1, CAMKK1,
SLC26A11, GPR155, MFAP3L, TOM1, C11orf71, TRIP10, CCNG1, CCDC80, VTI1B, MAP3K13, CLBA1, TAPT1, DEGS1, ALDH3B2, TSPYL2, NIT2, PEX10, COX7B2, MGMT, SORD, HERPUD1, MAOA, SESN1, AGA, SAT2,
CCR2, AZGP1, NDN, PLEKHB1, FAM120C, HNF1B, PHF12, OGA, EGF, PORCN, SELL, PRSS8, ZNF415, USP54, ZNG1B, ACVR2A, CFAP263, MTA3, RPP40, SNCG, HEG1, RAB3GAP2, SLC38A10, VPS35L, MIMS2,
ELMOD3, PKIA, CIRBP, NPHP3, LURAP1L, PPP4R4, SLC4A7, NMI, MTARC1, ASPH, MKNK2, NSMCE1, B3GNT5, ADA, FAM111A, SLC19A2, PRDM16, PDE10A, CASP8, MYO6, ORM1, ERICH2, CFAP92, GTPBP2, RAB5A,
TBC1D20, PDE7A, MARF1, CERS4, MTOR, RCN1, RIN2, ZNF334, TANC1, TMPRSS4, RPL10L, VAMP7, MMP1, TP53, FSIP1, SHISA4, F8, BEND7, NOMO2, TMEM63A, ERBIN, CD274, SIL1, GOLM1, B2M,
WBP2, PER3, NCKAP5L, FICD, WIPI1, H2BC5, SHH, HLCS, VSIG2, SLC16A9, DNAJB2, VSIG10, PIK3C2A, SLC44A4, SASH1, DEAF1, MTARC2, MARCHF3, TXNDC15, S100P, NBPF1, CEBPG, IFRD1, TMSB4X, HSPA5,
PRSS58, RASSF3, WDR45, CELSR1, SCPEP1, ANKRD37, AMN1, ALOX15, SPIRE1, HES6, SELENBP1, UBTD1, BEX4, SPIN3, CALCOCO1, FGA, CAPN13, PBX1, IL6R, ANAPC13, CD99, ACOT9, ADARB2, FBXW4, GPC2,
PHKB, UQCC6, ATP6V0E1, UBE2E1, LIFR, FUT3, TSPAN15, MARCHF6, JDP2, HS3ST1, GOLGA6L9, REPS2, RBM39, SMIM14, CTBP2, TERF1, PCED1A, SCFD1, DYNLT3, H4C15, BIN1, METTL27, CCDC174, SLC48A1, EFS,
PDZRN3, TRIM21, FHIP2A, FLCN, BCL10, ABITRAM, ARHGAP18, COL4A5, FOXP1

Down-regulated or lower (1220):
PTPRB, GNAI2, NKX3-1, FZD9, SFPQ, ATP1A3, THAP5, ALDH7A1, DTL, IQSEC2, CDC27, RAD54L, DEPDC1B, SYTL2, TPPP3, CAMK2D, C9orf40, SYT7, VSTM2A, ERCC5, U2AF2, ZDHHC18, ARHGDIA, FANCG, REPS1,
SRRM4, SEMA6A, PLK4, HYCC2, RPA3, GLO1, ZNF592, TMSB10, FST, NT5DC2, CPT1A, POLR1D, LMNA, CDCA4, NFYA, CDCA8, FN3KRP, SPC24, CHUK, MTAP, RCC1, MRPL11, CNRIP1, ATXN7L3, WDR62,
TUBB6, OAS3, NELFB, SOD2, ZNF107, TBPL1, PLCXD1, PCNA, TEAD2, CRKL, RDH13, UBQLN4, PHF14, EIF3B, RIMS2, MIPEP, UBTF, PAFAH1B3, ANKRD50, PPP6R1, STMN1, TMEM54, VARS1, UBAC1, SUOX,
PHF19, CDCA2, SPDEF, MCM5, KIF14, PBK, SPRED1, MIS18BP1, ARL6IP1, SLC27A3, SLCO5A1, RIOK1, MRS2, HSPB8, RAD54B, ZNF672, ZFTA, TUBGCP4, LDLR, LYPD6, NFASC, FOXA3, GNG4, NOL4, MTSS1,
POLR1G, ENTR1, BEX2, SRSF1, PHIP, IGFBP2, PARPBP, PAK4, TFDP1, RFC5, SYK, MIS18A, NUCKS1, RBM15, MRPS34, CDCA5, CENPB, CHEK1, RIMS3, FASTKD5, RAD21, PPFIA3, AKT1, INHBB, PFKL,
ZNF804A, GRK6, ECHS1, NCAPG2, SOX4, ID3, GPAT2, DYNLT1, CAMKV, UHRF1, KNTC1, GFOD1, HDAC5, GLRX2, ALDH16A1, LSM4, ISOC2, CACNA2D1, NCAPD3, NUP50, ENC1, ANP32E, TPX2, STARD3NL, LRATD1,
XPO1, SPAG5, HNRNPM, CHRAC1, NEDD1, TFR2, FOXRED1, CELF4, POLA1, ZNF367, DBF4, CTXN1, ACBD7, PTMA, PLPPR4, SLC19A1, FIRRM, MAF1, DMWD, PPY, BEND3, ARID1A, CPSF4, TUBB4B, AP2A1,
MAPK8IP1, CDKN3, SLC6A15, CFC1, MAGEA1, UNC13B, KIF18B, PLXND1, SNRNP200, C4orf46, KHDRBS1, TUBB, USP32, CASKIN2, RFC4, CDK2, DNAJA4, SLITRK1, TIMELESS, FZD1, PXMP4, ANKRD30A, RIPPLY2, FDPS, DPYSL2,
MTMR1, BCORL1, MND1, ATP13A3, ZWILCH, DHRS2, BCL2, CDC25A, HMGB2, DEK, EBNA1BP2, ADSS1, SOSTDC1, TNPO2, ZNF551, UCK1, C18orf54, NUF2, CAMK2N2, VASP, ACYP1, PSRC1, DPH2, PRR11, KRT19,
CTDSPL2, OTULINL, HP1BP3, EPDR1, PSMD5, OAT, ERCC6L, SATB2, IRF2BP1, WDR12, KCNJ8, PKMYT1, SMAD7, MTCL3, CCT6A, NKX2-3, FERMT3, GPR162, GNPAT, ZNF100, KBTBD7, ZDHHC20, EME1, WDR46, PRADC1,
ASPM, OIP5, CENPL, MAGEA4, POLR3K, ZNF503, GPATCH8, DOCK8, SGCE, XKR7, CRELD2, ADGRB2, MZT1, GPR101, CKS2, SRF, SNX9, EDIL3, MRTO4, PRPS2, DPYSL3, ANLN, SIGMAR1, H2AZ2, GABRA1,
DNAJB1, CENPF, KLF7, APLP1, SLITRK6, NUP205, DHX15, PRCC, CCT8, SCRN1, CLU, DSN1, HOXB13, SMARCA5, KDM1A, ZFP3, URB2, PHLDA2, KCNH2, RAB3C, MVP, RRP1B, PVR, P2RY1, HAPLN3,
ECE1, EZR, SH2D4A, IQGAP3, MVD, MMUT, INCENP, SCARA3, NOVA1, CNNM1, PFKFB3, CGN, C21orf58, RBM8A, HOXC10, ADAMTS1, CENPO, CENPK, PCBP1, SIX1, NDST3, NME6, KIF20A, POM121, CCNI,
ZCCHC14, PLOD2, SMPDL3A, ETFB, GAS2L3, CCND1, MKI67, RPS6KA1, HMMR, MCUB, TUBA1B, TAGLN2, ACD, USP48, NEURL1, CBX3, RABL6, PARD3, TPM4, POGLUT3, ANKIB1, GTPBP3, SPRY2, GRIN3A, ZNF687,
CENPQ, NCAPG, KIF22, CDT1, RB1, QARS1, RNGTT, CCNB2, AKR1C3, SRMS, RBMX, SUMO2, HASPIN, YOD1, GRIN2D, CEP128, GFRA1, CENPN, PTPRU, FAM111B, PEG10, FANCI, SRRM3, GFUS, POLR1B,
PDE3B, RTN2, ETF1, DPYD, FOXO6, SLC46A3, FLOT2, MISP3, SKA1, MCOLN1, SGO2, BAG1, ABRACL, RHOU, SLC25A13, MYO1E, PRRT1B, DPEP3, THBS1, RRM2, PGCKA1, POGLUT2, AFG2A, CBLN2, FAM222B,
ITPRIPL2, TOP2B, ETV4, ACOD1, VGF, VAV3, SSH2, UCK2, NUP160, CCAR2, DISP2, PRTFDC1, PLXNA2, PXMP2, LOC102724023, HSD17B11, NRGN, NUP85, NLN, EIF5AL1, CHD6, AMMECR1, INAVA, FASTKD4, BSN,
KIF11, DCAF12L2, SLC6A6, MBNL1, PTBP1, RCC2, HELLS, TRMT6, ATAD2, MARCKSL1, BRCA1, AS3MT, C5orf34, RBBP8, NUSAP1, CCT7, RBMY1B, NPNT, ELAVL1, ANK2, POLK, TBX18, ITPR3, SPATA33, TMEM14A,
UBE2C, CLPB, KCNQ4, MDC1, BZW2, TK1, RECQL4, PSMC3, SLC47A1, SPIRE2, CCNA2, ECSIT, FRAS1, CPSF3, RCC1L, DCPS, UFC1, LBR, UBR7, STMN3, ELP3, ESCO2, PRDM13, FANCL, PAICS,
ADGRB3, MAPK4, MEIOC, PPM1G, STK10, LSM8, TMEM151A, GRB7, DUSP2, ALDH18A1, PFN1, CHPT1, DEPDC1, SHMT1, PPP1R9A, CDH24, CKAP2L, POLGARF, NRARP, HIRA, NUP133, TRIM28, STK17A, VIL1, MCM4,
CCDC74A, DNPH1, TET3, TMEM107, NUP188, MGME1, PTCH1, FOXRED2, PARVA, HNRNPAB, CDK5RAP2, AHNAK, XRCC2, AKIRIN2, CLIP2, TCOF1, TRIM24, ELOA, SMAD6, ODF2, PRIM2, TRA2B, OBSL1, TMT1A, ACCS,
CDC25B, SMARCA4, UNC13A, TOP2A, KIF18A, HMGN2, SLC44A2, ALDH3A2, FBXO5, PLEKHA4, EPS8L1, TBX3, FGFR3, ENHO, DIRAS1, DIPK2A, NDC80, TRIM59, MBOAT7, GNB2, MANEAL, COLEC12, KISS1R, MTFP1, CIB2,
SRSF3, ABCA3, SRSF2, PRIM1, ATG4D, IRX5, CHRNA3, SAC3D1, ALDH5A1, STX10, SNRPD2, ACTR2, POM121C, ARPP19, SYP, PTH2, ID1, JADE2, PMPCA, PRPF38B, HMG20B, LIN9, ILF3, SPDL1, MYH14,
SLITRK5, HMGB1, RASSF8, KIF15, SV2A, HYAL3, NOP58, NUP153, DZIP1, LGALS1, CERS1, IPO9, CDK1, UBXN2A, PLOD3, ACTL6B, VASH2, WDHD1, PIH1D1, FAT1, ELF5, CKMT1B, RAB33B, CTAG2, ZNF43,
FABP5, SOAT2, TRNP1, CLIC3, BUB1B-PAK6, DHDDS, HES7, YBX2, CSE1L, DDX39A, CENPX, SRPK1, CNIH2, PDZD2, SACK1D, FBXL16, CDC25C, CHRM3, SMAGP, RRP7A, TDP2, RNASE1, MTERF4, WDR76, SEC16A,
EVX1, PRRT3, RFWD3, UNG, ELOVL6, MYNN, TBC1D10B, RANBP1, PRR15, IPO4, KLHDC3, ZNF681, CDKN2C, ZNF736, INO80D, BIRC5, CCT5, IFI30, XPO7, ELOVL2, PITPNM1, GUCY2D, MICOS10-NBL1, CCT3, ZFP30,
EXOSC10, CBX5, KIF2C, DDX54, SLIT2, SMTN, BUB1, MAD2L1, TCF7L1, ACBD5, SNRPE, NASP, VCAN, UBE2T, BUB1B, CDC45, ABCB10, GNPTAB, THOC3, GPRIN1, UBAP2, SLC25A23, PRKG1, EEF2K, INTS6,
NOM1, SLF2, H2AX, DNAJC22, LMNB2, NOP56, ZNF473, MAPK8IP2, XRCC1, CENPH, UXT, HDAC1, FANCD2, ABCE1, SOX21, CRYBG1, DCTPP1, CELSR3, IVNS1ABP, MPHOSPH10, UBE2E3, NACC1, ITPR2, PCDH7, AKT1S1,
TNNC1, LRRC8A, MRPS2, TRIM36, LRRC8C, AHCTF1, PAQR4, PSMC3IP, GLCCI1, POLD3, ARHGAP11A, MEST, GEMIN4, STAT6, ATCAY, HAUS6, MYBL2, CLSPN, ECT2, MCM3, DNMT1, SCIN, SUGT1, SNAP25, HSPA1B,
HNRNPUL1, NKAIN1, GINS3, PSIP1, VPS36, KREMEN2, ZNF395, IMPDH1, SSBP2, PDE4A, FSCN1, SLAIN1, DHFR, KPNB1, GJA1, MYB, TDG, LRIG1, MRPL4, SLC2A10, RASA4, CHGB, MISP, WASF1, CKS1B,
TRMT10C, PI4K2B, ABT1, SUZ12, PRC1, EHMT2, MAP4K5, TMEM237, AGL, TMTC4, C1QL4, FANCM, CDC6, SELENON, ENPEP, MASTL, VIM, GGH, TLE2, SPATA2L, HNRNPK, SYT4, ATAD1, ID4, CDC42BPG,
PGBD5, GINS2, RNASEH2A, IMPDH2, PAXIP1, ECHDC1, FBXO17, POLA2, RACGAP1, E2F1, PRKCD, MARS2, RFC3, GSTO2, CDH6, RAD51AP1, CEP97, CARNMT1, DHX9, CITED2, MCCC2, BMF, CPT1C, CHAF1B, ZNF492,
CALHM2, NDUFB6, PCNT, LDHA, ESPL1, PCDH10, CENPU, FEZF1, CACYBP, TRPS1, DISP3, DHX38, NPM2, MYCBP2, TCF19, GPR180, FIGNL1, CNOT6, DPY19L1, MSI1, LMNB1, NMD3, GGCT, STX1A, RDM1,
MSMO1, TACC3, HCN2, NPRL3, NEMP1, BUB3, AURKA, SLC44A1, MSH6, RBBP7, RASA4B, GINS1, FBXL15, PHTF2, RIOX1, TMEM102, AK7, TBCC, PSPC1, DOK6, MIB1, VAV1, SMARCB1, ITGA7, LOX,
AREG, TYMS, GSK3A, RGPD8, RUVBL2, HOXC12, PTGR1, CPOX, ASPHD1, TIMCC, NCAPD2, ASF1B, CHMP1A, HNRNPA1, HOOK1, REXO5, RUMY1, NUDT15, ELAPOR1, TOR1A, CASTOR2, ZNF618, CDC20, HCN3, ACKR4,
COASY, PRKAA1, CKAP5, MMP24, SMARCC1, MCM7, MPV17L2, DNAJC9, PIM3, KIF23, BAHCC1, DDB1, ICAM5, SLC16A3, HNRNPF, ZBED4, CCKBR, NAGS, CSRP2, EXOSC5, CEBPZ, APAF1, TNNT1, CLPTM1, KIFC1,
AIRIM, CDKN2D, SNAP91, DOT1L, ORC6, EDC4, REXO4, CRCP, DHX30, PLEKHG2, DPYSL5, HCFC1, FERMT1, PHF3, STK24, KANK2, IGFBP3, ATPAF1, RTKN2, BICD2, MCM6, BRIX1, CKB, CCNF, NFKBIZ,
SAMD11, TTF2, ADCYAP1, CHD7, FBXO6, NDUFAF4, NTHL1, NUDCD3, TLN1, POC1A, CENPM, PROSER3, SRSF10, TOMM40, PMEPA1, CAMK4, MTHFD1, RGS2, REEP4, SLC7A8, SMC4, SSX2, PUM2, AP3B2, FOXM1,
PTCD1, GSE1, CENPW, TLL1, CEP55, NUP210, CARD10, KLHL9, HNRNPA2B1, VWA7, ACOT7, KHSRP, TACR1, TENT5A, ZBTB7A, B3GALNT1, PLK1, NELL2, BCL2L12, KAZALD1, TAF5L, DNALI1, PTTG1, SLC71A2, SMC1A,
RTKN, PLCB3, SPTBN4, CADPS2, BLM, KCTD3, PIF1, CKAP2, BAZ1B, MEX3C, NHSL1, BCAT2, SUSD2, SAPCD2, UBAP2L, PPA1, YWHAH, PRMT1, SAP30, CALM3, NUP62, PRLR, MELK, MYORG, SUDS3,
AP5M1, STARD4, GNAQ, ADAMTS19, SLC39A10, SH3D19, GEN1, ID2, NXPH4, CHAF1A, ATF7IP, DHX33, IQCE, NUP43, GSTCD, SLC4A2, PNKD, PPP1CA, RPIA, UBA2, NPTX1, GTF2H4, SLC39A8, DYNC2I2, DUT,
SLC35F1, SMC3, ERCC2, PSMC2, ICMT, RAD51, ABCF2, LPGAT1, CENPV, SLC68A1, SARNP, ZBTB10, POLD1, TMEM179, SHCBP1, MEX3A, TRRAP, ZNF574, NRM, CYB5B, PNRC2, NRXN1, VRK1, LMBR1, DNAAF5,
SCLT1, PON2, ACTN4, TMEM50A, LOXL3, MSL3, KNSTRN, CCNE2, CIP2A, NRSN1, AVPR1A, FANCA, SEZ6, NT5DC3, RASGEF1A, LRRC3, TRIM14, TOB1, PWP2, CNN3, LRFN5, ITGA1, STUB1, ANK1, MAP3K7,
ASB13, HOOK2, SPTBN1, WIF1, NPM3, ADISSP, SRSF7, DARS2, SYNGR3, SEMA3C, SMARCD2, HMGB3, MCM8, TASOR, PCLAF, FZR1, PHETA2, PPIP5K2, TFAP2A, DONSON, NEURL1B, MICOS10, ATP8B2, HTRA2, BCOR,
HAUS8, INPP5J, NLGN2, RBM4B, SKI, MCMBP, DTYMK, RRAD, UCHL5, H2AZ1, PCNX4, AGPAT5, CARM1, GOPC, MYC, MMS22L, CCNB1, ZGRF1, KIF4A, DIS3, CDC5L, TCEA3, ANXA4, RBM28, SPRYD7,
SLC7A5, SNAP47, PNPT1, LRR1, PCDH18, COQ3, MYRF, MDN1, EEF1AKMT4, KPNA2, LAMB1, ROBO1, TRAF7, PRXL2A, TOP3A, TINAGL1, TRIP13, WDR54, ELOVL4, TMEM63B, HOXA10, CA10, CD320, PIGW, MOB1A,
NETO1, DIAPH3, SEC11A, CARMIL2, PPP1R13L, RAD18, ZWINT, SAMD1, NEK2, CASP2, CAPZA2, LYAR, IDH3A, SCML2, IPO5, MDK, SEH1L, CRIP2, TUBA1A, CMC2, HMGCS1, CENPA, TMT1B, DLX1, NCAPH,
ACTL6A, PON1, CNTN4, RUMY4, RPL7L1, COLGALT1, SMG9, RCAN3, UBE2S, KCMF1, TEAD4, UQCRC1, KNL1, TICRR, P3H3, GATAD2A, SKA3, L1CAM, RMI2, MOB4, B4GALT2, TOPBP1, NR2F1, SLBP, RFC2,
FAR2, PARP14, WRNIP1, ZNF789, TONSL, KLF16, WWTR1, TMPO, AFF3, GAR1, GMNN, BCL11B, KIAA1143, FBL, TWNK, ARHGEF39, PLPP4, GTF3C2, MDFIC, TUBB3
